# GSK3B_knockdown_206_GDS4305

Organism: Homo sapiens
Source: Enrichr library Kinase Perturbations from GEO
Set type: genes differentially expressed after knockdown, knockout, mutation or overexpression of the named gene
Resource: http://www.ncbi.nlm.nih.gov/geo/

Up-regulated or higher (300):
A4GNT, ACTN1, AGFG2, ALDH3A1, ALG3, ALG8, ANGPT2, ANP32CP, AP2S1, APC2, ARFGAP3, ARL2, ATF7, ATP1B3, ATP6V0C, ATP6V1B2, ATP6V1E1, ATP8A2, B3GAT3, B3GNT4, BASP1, BIN2, BIN3, BMP7, BRD4,
BTNL8, BUD23, C11orf24, C14orf132, C5orf15, CACNA1C, CBX6, CCN5, CCR8, CCT5, CD244, CDH11, CHRNA3, CLIC1P1, CLTA, CNNM2, COA4, COL5A1, COX8A, CPS1, CPSF4, CRAT, CREB3L2, CRIP2, CSDE1,
CSF2RA, CSK, CSTF2T, CTSA, CXXC4, DAP3, DDX41, DENND4B, DGKI, DHPS, DNAJC4, DPF2, DPYSL4, DST, DTNA, DYNLRB1, DYNLT1, EDN2, EEF1A1, EEF1B2, EFCAB11, EFCAB14, EFS, EIF3B, EIF3F,
ELP5, EMC1, ENTPD4, ENTPD6, ESR1, EXOC3, FAM89B, FANCF, FASTK, FLT1, FMO3, FRK, GAPDH, GP5, GPR20, GYG1, GZMM, H1-10, H4C13, HAPLN1, HAUS4, HLA-C, HLA-DPB1, HMGN5, HNRNPA1,
HSD17B10, HSPA9, HYPK, ICE1, IDH2, IFNAR2, IGHM, IGL, IL13, IL18RAP, IL19, INPP5A, IPO7, ISG20L2, ITGB2, ITPK1, KCNAB1, KIF2A, KLRF1, KRI1, KRT18P27, LAMB2, LAPTM4B, LIG4, LILRA2,
LIMS2, LIPF, LRAT, LRPAP1, LRRC8B, LTBP1, LUZP4, MALL, MAPRE1, MAPRE2, MAT2B, MBIP, MBL2, MED16, MEG3, MEIS2, MFAP2, MKS1, MMP16, MT2A, MTMR2, MTMR6, MX2, MYG1, MYL6,
NAGA, NAP1L1, NCLN, NCOA1, NDUFA2, NDUFA9, NDUFB6, NDUFS2, NDUFS7, NIBAN1, NPM1, NR1I2, NR3C1, NRCAM, NUDT2, NUP205, NUP98, NXF2, OXA1L, PAM, PARVB, PATZ1, PCDHA2, PCYOX1L, PDE11A,
PGAP2, PHEX, PHGDH, PKN1, PLPP3, PML, PNPLA4, POFUT1, POLDIP2, POLR3D, POLR3K, PPP1R10, PPP2R1A, PRKG2, PRMT2IP, PSG1, PSMB5, PSMB9, PTDSS1, PTPRR, PTPRU, R3HDM4, RAB11A, RAB1B, RAC2,
RBPMS, RCN2, REEP4, RETREG2, RFC2, RGR, RIPPLY3, RNF128, RNGTT, RNH1, RNPS1, RPL10A, RPL13A, RPL17, RPL36AL, RPL4, RPP25, RPS10, RPS13, RPS15A, RPS16, RPS17, RPS19, RPS2, RPS20,
RPS3A, RPS6, RRAGA, RRS1, RTCB, RTF2, RTN1, RTRAF, RUNX3, RXRB, SAR1B, SARS1, SEC11A, SEC14L1, SEC61G, SEMA4C, SERPINC1, SEZ6L, SF3B4, SGSH, SHMT2, SIGLEC5, SLC25A5, SLC25A6, SLC31A1,
SLC3A1, SLC61A1, SLCO2B1, SMARCC2, SMG6, SMNP, SNRNP40, SNX11, SNX6, SP110, SPCS2, SPECC1L, SPHK2, SPIDR, SPINK4, SPOUT1, SRPRB, STAG1, STAM, STK16, STX7, SZRD1, TAF6L, TAFAZZIN, TBXT,
THUMPD1, TMED10, TNIP2, TOLLIP, TOMM20, TP53AIP1, TRMT61A, TSPY1, TST, TUB, TUBA1B, TXLNA, TXN2, UBE2L3, UCHL3, USP14, USP2, VWA7, WASF3, WDR3, WDR73, WFDC8, YIPF2, ZFPM2, ZNF334

Down-regulated or lower (300):
GPD2, MYO1C, ACTR3, HPS4, ANO2, STX2, ARL6IP4, FGF5, HNRNPUL2, DCLRE1A, SLC16A4, RUNX1, ACTR1A, MED13L, DKK3, RBPJ, KIF13B, CYRIB, NOL12, FCGR2A, APLNR, RFX5, CSNK1G2, MS4A3, GYS2,
SLC14A1, PARP8, SMC6, PTBP1, COL4A6, RHD, MXRA7, RPRD2, GUSBP15, STXBP5L, NDUFB11, CEP63, DOT1L, SREK1, TFEC, SLC39A2, PDCD4, SLC1A3, ITGA8, KLC1, CHCHD3, HERC1, MAPK10, IGHG1, ZNF157,
YWHAB, TASOR, SIRT1, PSPH, PSG3, RAB11FIP2, ILKAP, GASK1B, TTLL3, TARS1, POLI, RPLP1, UBE3A, WDR12, SRGN, RGS14, GOT2P1, PPP3CB, RFX3, APLP2, NOTCH1, DMP1, ZNF266, RPL19, SRSF1,
RAD54L2, PMM2, ZNF550, B4GALT7, IKBKB, SSR1, HCK, LRRC40, CFHR5, MFSD1, LTK, FBXL5, PLAC8, TAF9, RPL18P11, WRAP73, TRIP11, CCNC, CD58, SCFD1, ODC1, PIGB, GPR3, HNRNPA2B1, PNISR,
SWAP70, PRKCA, BPTF, CD3E, UPF2, MUS81, ZGPAT, SLC10A1, VLDLR, NCBP1, OR10C1, TCTN2, RARS2, HNRNPD, CEACAM6, RASGRP2, ALDH8A1, CRHR2, TAF2, RBBP4, IGFBP5, AKT2, CALD1, ZNF83, NCOA2,
RPL35A, VPS26A, C2orf68, KLF15, ATP5ME, BAZ1A, PCOLCE2, CANX, HOOK2, SPG21, KCNJ13, CAT, TRIM17, HNRNPUL1, ANXA4, DNAJC2, HAUS3, UBE2Q1, CUL5, ZBED4, LMO4, ALOX15, MGST3, SPX, DCAF15,
ALAD, ABCD3, H4C5, PICALM, AHNAK2, MEPCE, MOSPD1, LRRN3, MCRS1, TPD52, NXT2, COX11, LCMT2, BRDT, MCM7, PPIA, GDF3, IRAK3, POU3F3, ASF1A, TOPORS, SH3YL1, IGF2BP2, ZNF195, AP4S1,
UBL4A, KLHL28, RSRP1, GNRHR, ITGAE, CNOT6, LSM3, FRMD4B, VIL1, TOP2B, PZP, POU3F4, PHIP, TPP2, AFF1, AMPH, BACH1, TRIB1, PRPF3, NGDN, RPGR, ANP32A, ATRX, NEK1, RBBP6,
PRR16, SLC35E2A, BTAF1, SNRNP70, NDUFB8, GSK3B, OGA, PIBF1, MRPL33, NDST2, RBM15, GON4L, ANKRD17, MTO1, CTBP2, IQCB1, CACYBP, SCAF11, METTL5, CCL4, POLR3G, MIR9-1HG, PDE8A, ITPR1, TRIM8,
RGS19, ITPRID2, FNBP1, USP32P2, MYOZ2, MARCKS, EIF5B, S100A11, KCTD12, ARGLU1, SKAP1, CSNK1A1, AKAP17A, PQBP1, ZNF137P, ZFR, RAB11FIP3, MFSD12, STX16, ANKRD7, LAS1L, RNF40, JARID2, TRDN, ABCA7,
USP9X, RRP1B, NOAZFP, PHTF2, LSP1, ABCB6, ARHGEF40, STX18, LARP1, CPA2, AKAP8L, ASXL2, MAP3K7, BAZ2B, ENTREP3, SPOP, ADAM10, USP32, STX17, KLHL21, TBL1Y, MBTPS1, ABCA4, RAB27A, VAMP4,
ZNF207, KHDC4, MRPL9, CCDC51, MORC3, CD55, SLC39A6, MS4A5, RMST, ZNF814, ZNF160, CALCOCO1, TTI2, FNTA, CLDN14, SRSF10, ANKLE2, MCAM, SULT2A1, PGLS, SLC30A9, CAP1, CDH18, SNX3, RALGAPA1

Study: GDS4305
